Aspirin_NCI-H2347
Homo sapiens, Harmonizome dataset Tahoe Therapeutics Tahoe 100M Perturbation Atlas

Aspirin perturbation in NCI-H2347 cell line (Tahoe Therapeutics)

Set type: drug perturbation
Association: gene-drug perturbation associations by differential expression of gene following drug perturbation
Measurement: gene expression by RNA-seq

Increased expression (100):
- NDRG1 (N-myc downstream regulated 1)
- DSCAM (DS cell adhesion molecule)
- VEGFA (vascular endothelial growth factor A)
- CCNL1 (cyclin L1)
- ELL2 (elongation factor for RNA polymerase II 2)
- FHIP1A (FHF complex subunit HOOK interacting protein 1A)
- GLS2 (glutaminase 2)
- MSN (moesin)
- MYO5B (myosin VB)
- FAM3C (FAM3 metabolism regulating signaling molecule C)
- B4GALT5 (beta-1,4-galactosyltransferase 5)
- MAL2 (mal, T cell differentiation protein 2)
- GPBP1 (GC-rich promoter binding protein 1)
- DUSP10 (dual specificity phosphatase 10)
- NFKBIZ (NFKB inhibitor zeta)
- ZNF148 (zinc finger protein 148)
- PABPC1 (poly(A) binding protein cytoplasmic 1)
- KDM6A (lysine demethylase 6A)
- PPARD (peroxisome proliferator activated receptor delta)
- GBE1 (1,4-alpha-glucan branching enzyme 1)
- ERO1A (endoplasmic reticulum oxidoreductase 1 alpha)
- GPRC5A (G protein-coupled receptor class C group 5 member A)
- UPP1 (uridine phosphorylase 1)
- DTNA (dystrobrevin alpha)
- ITGB1 (integrin subunit beta 1)
- PTPN12 (protein tyrosine phosphatase non-receptor type 12)
- MYH9 (myosin heavy chain 9)
- MGAT5 (alpha-1,6-mannosylglycoprotein 6-beta-N-acetylglucosaminyltransferase)
- FNDC3B (fibronectin type III domain containing 3B)
- HIF1A (hypoxia inducible factor 1 subunit alpha)
- SREK1 (splicing regulatory glutamic acid and lysine rich protein 1)
- AFDN (afadin, adherens junction formation factor)
- DHX15 (DEAH-box helicase 15)
- YAP1 (Yes1 associated transcriptional regulator)
- PTK2 (protein tyrosine kinase 2)
- HIVEP2 (HIVEP zinc finger 2)
- RTN4 (reticulon 4)
- VGLL3 (vestigial like family member 3)
- AKAP13 (A-kinase anchoring protein 13)
- RICTOR (RPTOR independent companion of MTOR complex 2)
- PLOD2 (procollagen-lysine,2-oxoglutarate 5-dioxygenase 2)
- NCKAP1 (NCK associated protein 1)
- RCOR1 (REST corepressor 1)
- TBL1XR1 (TBL1X/Y related 1)
- ABTB2 (ankyrin repeat and BTB domain containing 2)
- EEF1A1 (eukaryotic translation elongation factor 1 alpha 1)
- SLC2A1 (solute carrier family 2 member 1)
- TNPO1 (transportin 1)
- LAMC1 (laminin subunit gamma 1)
- MEF2A (myocyte enhancer factor 2A)
- MAP4K3 (mitogen-activated protein kinase kinase kinase kinase 3)
- RBM33 (RNA binding motif protein 33)
- KMT2E (lysine methyltransferase 2E (inactive))
- SMAD3 (SMAD family member 3)
- MCTP2 (multiple C2 and transmembrane domain containing 2)
- EXT1 (exostosin glycosyltransferase 1)
- RB1CC1 (RB1 inducible coiled-coil 1)
- UBR5 (ubiquitin protein ligase E3 component n-recognin 5)
- XPO1 (exportin 1)
- PUM2 (pumilio RNA binding family member 2)
- ZNF654 (zinc finger protein 654)
- MDM2 (MDM2 proto-oncogene)
- NRIP1 (nuclear receptor interacting protein 1)
- ATP13A3 (ATPase 13A3)
- UGCG (UDP-glucose ceramide glucosyltransferase)
- PELI1 (pellino E3 ubiquitin protein ligase 1)
- CHD1 (chromodomain helicase DNA binding protein 1)
- SPAG9 (sperm associated antigen 9)
- SNX9 (sorting nexin 9)
- RNF19A (ring finger protein 19A, RBR E3 ubiquitin protein ligase)
- GOLGA4 (golgin A4)
- BRD2 (bromodomain containing 2)
- PTK2B (protein tyrosine kinase 2 beta)
- GSK3B (glycogen synthase kinase 3 beta)
- TENT2 (terminal nucleotidyltransferase 2)
- SMURF1 (SMAD specific E3 ubiquitin protein ligase 1)
- RYK (receptor like tyrosine kinase)
- NUP98 (nucleoporin 98 and 96 precursor)
- MYO10 (myosin X)
- PRRC2C (proline rich coiled-coil 2C)
- PLEC (plectin)
- TUFT1 (tuftelin 1)
- CORO1C (coronin 1C)
- YES1 (YES proto-oncogene 1, Src family tyrosine kinase)
- DHX9 (DExH-box helicase 9)
- KDM7A (lysine demethylase 7A)
- UBA6 (ubiquitin like modifier activating enzyme 6)
- POLR2B (RNA polymerase II subunit B)
- NUP58 (nucleoporin 58)
- TXNRD1 (thioredoxin reductase 1)
- ZNF292 (zinc finger protein 292)
- YY1AP1 (YY1 associated protein 1)
- STK24 (serine/threonine kinase 24)
- YTHDC1 (YTH N6-methyladenosine RNA binding protein C1)
- RASA2 (RAS p21 protein activator 2)
- CUL3 (cullin 3)
- KDM2A (lysine demethylase 2A)
- TAPBP (TAP binding protein)
- JUP (junction plakoglobin)
- HPCAL1 (hippocalcin like 1)

Decreased expression (100):
PTMA, FTL, TMSB10, LIMCH1, HSP90B1, S100A6, HSPA5, TMSB4X, HSP90AA1, CCND1, LMO7, LPP, TPT1, ASPH, ITGA2, GRB10, RPLP1, TM4SF1, ALCAM, IFITM3, ERC2, CSTB, PLAU, YWHAZ, ISG15,
LMNA, SLC38A1, S100A10, RPS3, KRT7, CALR, CANX, TPI1, RPL34, RPL12, EPCAM, TTC3, ENO1, CD2AP, RRBP1, RPS19, SQSTM1, TPM4, PARP14, GNAS, LAMB3, IFI6, RPS8, BZW1, RPS27,
HDLBP, TOP1, ATP1B1, EFNA5, SAMD4A, KRT19, ZFP36L1, PGK1, CALM2, G0S2, KCNQ5, LMAN1, RPLP2, ARL6IP1, TMEM263, CD63, CAVIN1, MT2A, SACK1A, EIF1, KDM5B, HLA-A, ARF1, COXFA4L3, MYL12A,
RPL35A, H1-0, RAD21, B2M, CRABP2, IFI16, IQGAP1, S100A11, RACK1, RPL32, RPL19, NPEPPS, RPL8, HMGB1, FAM13A, RPS14, HSPB1, F3, RPS29, GFPT1, IGFBP3, IFI27, MYOF, KRT18, RNF213
